Organism: Homo sapiens
Source: Harmonizome dataset Carcinogenome Chemical Perturbation Carcinogenicity Signatures
Set type: small molecule perturbation
Association: gene-small molecule perturbation associations by differential expression of gene following small molecule perturbation
Measurement: gene expression by L1000 assay

Increased expression (4):
TBPL1, MFF, EIF4ENIF1, NCAPD3

Decreased expression (11):
ITFG1, PSMD10, PDLIM1, MT1X, RPA3, CXADR, ATG4A, NME1, KLF3, S100P, RASSF8

Set: CRCGN015_HEPG2_48H:A10
(e)-3h-indol-3-ylidenemethanol 101.84 um perturbation at 48 h in HEPG2 (Carcinogenome)
